Organism: Mus musculus
Source: Enrichr library RummaGEO DrugPerturbations 2025
Set type: genes differentially expressed after treatment with a drug or compound
Resource: https://rummageo.com/

Up-regulated or higher (1299):
4833439L19Rik, A4galt, A4gnt, Aak1, Abca13, Abca4, Abcc1, Abcc5, Abcg2, Abr, Ace, Ackr3, Aco2, Acot6, Acot9, Acox3, Acss1, Acta2, Acy3, Acyp2, Adam15, Adamts10, Adap1, Add3, Adgrf5,
Adgrg1, Adgrg4, Adhfe1, Adipoq, Adora2b, Adra2a, Aebp1, Afap1, Afap1l1, Afap1l2, Aftph, Agap1, Agpat1, Agps, Agrn, Agtpbp1, Agtrap, Ahnak, Ak1, Akr1b1, Aktip, Aldh1a3, Aldh6a1, Aldoa, Alpk2,
Alpl, Ampd3, Anapc5, Angptl2, Ankmy2, Ankrd13c, Ankrd24, Ankrd29, Ankrd42, Ankrd6, Ankrd65, Ano5, Ano6, Anxa11, Dao, Ap1s3, Apela, Aplnr, Apobec2, App, Aqp1, Aqp2, Aqp3, Aqp6, Aqp7,
Arg2, Arhgap18, Arhgap10, Arhgap24, Arhgap27, Arhgap32, Arhgef16, Arhgef17, Arhgef2, Arhgef28, Arhgef38, Arhgef39, Arhgef5, Arl8a, Armc2, Arrdc1, Arsb, Asb11, Asb15, Asb9, Aspa, Atn1, Atp10b, Atp11a, Atp1a1,
Atp1b1, Atp1b2, Atp1b3, Atp2a3, Atp2b4, Atp4a, Atp5if1, Atp6ap1, Atp6v0a4, Atp6v0e2, Atp6v1a, Atp6v1b1, Atp6v1b2, Atp6v1d, Atp6v1g3, Avpr2, B3galnt1, B3galt5, B3gat2, B3glct, B4galnt3, B9d1, Baiap2l2, Bbs1, Bbs2,
Bbs7, Bcam, Bcat1, Bdh2, Best3, Bex4, Bicdl1, Bmp4, Bmp6, Bnc2, Bpnt1, Bsnd, C1qtnf12, Ca12, Ca2, Ca5b, Cabcoco1, Cables1, Cachd1, Cacnb1, Cacnb3, Calb1, Calm3, Calml3, Calml4,
Camk1, Camk2d, Capg, Card10, Casr, Castor2, Casz1, Cav1, Cavin1, Cavin2, Cbl, Cbx5, Cbx6, Cc2d2a, Ccdc152, Ccdc181, Ccdc34, Ccdc66, Ccdc88a, Ccdc88c, Ccdc90b, Cckar, Ccn2, Ccng1, Ccser1,
Ccser2, Cd164l2, Cd200, Cd24a, Cd34, Cd46, Cd63, Cda, Cdc42se1, Cdca7l, Cdh16, Cdhr2, Cdkl1, Cdkn2b, Cds1, Cdsn, Celsr2, Cep104, Cep126, Cetn2, Cfap300, Cfap36, Cfap52, Cfap69, Cfap70,
Cfap91, Cgnl1, Cgref1, Chd6, Chdh, Chpf, Chpt1, Chst11, Chst3, Ckb, CKMT1B, Clba1, Clcn5, Cldn10, Cldn16, Cldn18, Cldn19, Cldn2, Cldn8, Clic1, Clic5, Clip2, Clip4, Clrn3, Clstn1,
Cltrn, Cmtm4, Cndp1, Cnih4, Cnksr1, Cnnm1, Cntd1, Col19a1, Col4a1, Col4a3, Col4a4, Col6a5, Corin, Cotl1, Cpne7, Cpt1b, Crat, Crim1, Crispld1, Crocc, Crtap, Cryab, Cryl1, Cryz, Ctbp1,
Ctdspl, Ctnna1, Ctnnal1, Cttn, Cttnbp2, Cttnbp2nl, Cubn, Cuedc1, Cux1, Cwh43, Cx3cl1, Cxcl16, Cyba, Cyfip2, Cyp19a1, Cyp1b1, Cyp2s1, Cyp4b1, Cystm1, Cytip, Cyth3, D630045J12Rik, Dab2, Dab2ip, Dach1,
Dcbld1, Dcbld2, Dctd, Ddah1, Ddr1, Def8, DEFB116, Degs2, Depdc1b, Dgkz, Dglucy, Dhx9, Dlat, Dlec1, Dleu7, Dmtn, Dnajc13, Dnal1, Dock9, Dpep1, Drc8, Drosha, Dtx3, Dusp9, Dync1li1,
Dync2h1, Dync2li1, Dzip1l, Eaf2, Ebf1, Edaradd, Eddm3b, Edn3, Eeig2, Efcab12, Efemp1, Efhd1, Efna4, Egf, Ehd2, Ehf, Eid2, Eif4g3, Elf3, Elfn1, Elmo2, Elovl7, Emcn, Emp1, Emx1,
Emx2, Enah, Enpp5, Enpp6, Eogt, Epb41l1, Epc2, Epcam, Ephb2, Epn3, Eps8, Erbb2, Erich2, Erich4, Erich6b, Erlin2, Espn, Esrp1, Esrrb, Esrrg, Etv1, Evc, Evc2, Evpl, Exoc4,
Exoc6, Ezh1, Ezr, Fa2h, Fabp3, Fads3, Fam107a, Fam117b, Fam151a, Fam171a1, Fam20b, Fancd2os, Far1, Fat2, Fbf1, Fbh1, Fbxo10, Fbxo40, Fermt1, Fgd5, Fgf9, Fgfbp1, Fgfr1, Fhl1, Fhod3,
Filip1l, Fkbp3, Flna, Flnc, Flrt3, Fmn1, Fmnl3, Fmo1, Fmo2, Folh1, Folr1, Foxc1, Foxc2, Foxd1, Foxd2, Foxi1, Frem2, Frzb, Fstl3, Fuca2, Fundc2, Fut9, Fxyd2, Fxyd4, Fzd1,
G6pc3, G6pdx, Gab2, Gabbr1, Galc, Galns, Galnt1, Galnt11, Galnt12, Galnt18, Galnt3, Gas6, Gata3, Gatm, Gcnt1, Gcnt3, Gdpd3, Ghrhr, Gimap4, Gipc1, Gipc2, Git1, Gjb3, Gjb4, Gjb6,
Glb1l, Glb1l2, Glg1, Glis1, Glis2, Glis3, Glod5, Gls, Gltp, Gmds, Gmpr, Gnai1, Gng12, Gnpda1, Golm2, Gp2, Gper1, Gpm6a, Gpr137b, Gpr160, Gpr161, Gpr179, Gprasp1, Gpsm1, Gpx3,
Gpx6, Gpx8, Gramd1b, Grhl2, Grina, Grip2, Gsn, Guca2a, Gulp1, Gyg1, Gys1, H1f10, Hacd4, Hao2, Hcar1, Hdac6, Hdac7, Hdgfl3, Hemk2, Hepacam2, Heph, Hexb, Hhatl, Hip1, Hk1,
Hmcn2, Hmgn3, Hmx2, Hnf1b, Homez, Hoxa10, Hoxa11, Hoxa3, Hoxa5, Hoxa7, Hoxb2, Hoxb3, Hoxb4, Hoxb5, Hoxb6, Hoxb7, Hoxb8, Hoxb9, Hoxc10, Hoxc11, Hoxc4, Hoxc5, Hoxc6, Hoxc8, Hoxc9,
Hoxd10, Hoxd11, Hoxd3, Hoxd4, Hoxd8, Hoxd9, Hps5, Hs3st1, Hsd11b2, Hsf2bp, Hspg2, Htr1b, Htr2b, Htra1, Hunk, Hus1, Id4, Idh2, Idh3a, Idh3g, Ifnlr1, Ift122, Ift22, Ift56, Ift57,
Ift81, Igf1r, Igf2bp2, Igfbp5, Igfbp7, Igsf9, Ikbip, Ikzf2, Il36rn, Ildr1, Immt, Inava, Inpp5e, Insrr, Ints2, Ipcef1, Iqgap1, Iqsec2, Irx1, Irx2, Irx3, Irx5, Itga1, Itga3, Itgb4,
Itpkb, Itpr1, Ivns1abp, Jag1, Jup, Katnb1, Kazn, Kcnc3, Kcnd3, Kcne1, Kcnj1, Kcnj10, Kcnj15, Kcnj16, Kcnk1, Kcnn3, Kcnq1, Kctd1, Kctd12, Kctd17, Kdf1, Khsrp, KIAA1614, Kidins220, Kif12,
Kif16b, Mpp1, Kif27, Kifap3, Kirrel1, Kit, Kitl, Kl, Klf4, Klhdc1, Klhl14, Klhl3, Krt7, L1cam, Lactb2, Lad1, Lama5, Lamb1, Lamc1, Lancl3, Large2, Lctl, Ldb2, Ldhb, Dld,
Lgals1, Lgals12, Lgmn, Lhx1, Limch1, Lmntd1, Lmo4, Lmtk2, Lmx1b, LOC728743, Lrba, Lrp2, Lrpap1, Lrrc1, Lrrc19, Lrrc26, Lrrc3b, Lrrc52, Lrrc66, Lrrc8b, Lrrc8d, Lrrcc1, Lrrk2, Ltbp3, Ltc4s,
Lurap1, Lypd2, Lypd6, Lyplal1, Lyrm4, Lztr1, Lzts3, Mab21l4, Macrod2, Maf, Maf1, Malrd1, Manba, Map3k15, Map3k7cl, Map4k2, Map7, Map9, Mapk13, Mapk8ip1, Mapre2, Mapt, Marchf10, Marchf9, Mark2,
Marveld3, Mast2, Mat2a, Mbd2, Mboat2, Mcam, Mccc1, Mcoln3, Mcrs1, Mcur1, Mecom, Med21, Megf8, Meox1, Meox2, Mep1a, Mep1b, Mettl24, Mfap3l, Mff, Mfge8, Mfsd6l, Mgat3, Mgat4b, Mgst3,
Micu3, Miga1, Mink1, Miox, Misp, Mllt11, Mllt6, Mlph, Mme, MMP23B, Mmp28, Mnmip1, Mogat1, Mok, Morc4, Morn4, Pfn2, Mras, Mroh7, Mrps6, Mrs2, Mrtfa, Msi2, Msn, Mtmr12,
Mturn, Muc1, Muc20, Mvb12b, Mxi1, Mycbp2, Mycbpap, Myh10, Myh11, Myl9, Mymx, Myo15b, Myo1c, Myo1d, Myo3b, Myo5b, Myo6, Myo7b, Napsa, Nbea, Nccrp1, Nceh1, Ncoa3, Ncor1, Ndrg1,
Ndrg3, Ndufs1, Necap2, Nedd9, Nes, Neurl1a, Neurl1b, Neurl4, Nfyc, Nherf4, Nhs, Nhsl2, Ninl, Nipal3, Nipsnap2, Nisch, Nkx3-1, Nlrc3, Nme5, Nme7, Notch3, Nphp1, Nphs2, Npl, Npnt,
Npy, Nrip2, Nrtn, Nt5c2, Nt5dc2, Ntf5, Ntn4, Nusap1, Nxnl1, Nxph4, Odad1, Ofd1, Ogdh, Olfm4, Osbpl10, Osbpl3, Osbpl5, Osbpl6, Osr2, Otop1, Ovol1, Oxct1, Oxgr1, Oxsr1, P2rx5,
P3h2, Pacrg, Pacsin2, Pak6, Pakap, Palm, Paqr5, Pard6b, Parp8, Patj, Patz1, Pax2, Pax8, Pbxip1, Pcbp3, Pcdh17, Pcdh19, Pcolce, Pde1a, Pde4c, Pde7a, Pdgfb, Pdha1, Pdk3, Pdzd2,
Pdzk1, Pdzk1ip1, Peds1, Pgam2, Pgap3, Pgap4, Pgap6, Ggt1, Pgr, Phactr1, Phactr2, Phc1, Phgdh, Phyhipl, Pi4ka, Piezo1, Pigq, Pip4k2c, Pip5k1b, Pip5k1c, Pitx2, Pkhd1, Pkm, Pkn1, Pak1, Pkp3,
Pkp4, Pla2g2c, Pla2g3, Plagl1, Plat, Plcg2, Plch1, Plekha1, Plekha6, Plekha7, Plekhb2, Plekhd1, Plekhg1, Plekhh1, Plod2, Plp2, Plpbp, Plscr2, Plscr3, Plscr4, Plxdc2, Pmepa1, Podxl, Pou3f3, Pou6f1,
Ppargc1a, Ppic, Ppil6, Ppip5k1, Ppp1r12b, Ppp1r14d, Ppp1r1a, Ppp1r1b, Ppp1r26, Ppp1r9b, Ppt1, Prcp, Prdm16, Prepl, Prkcd, Prkcq, Prkd1, Pkd2, Prmt2, Prom2, Prr15l, Prr35, Prr5, Prss23, Prss8,
Psat1, Psca, Ptdss2, Pter, Ptger3, Ptger4, Ptgfr, Pth1r, Ptpdc1, Ptpn13, Ptpn14, Ptpn18, Ptpra, Ptprh, Ptprm, Pvalb, Pxdn, Pxn, Tns1, Pygm, Pyroxd2, Rab11fip1, Rab11fip3, Rab11fip5, Rab15,
Rab20, Rab34, Rab3ip, Rab5c, Rab6b, Rad21, Ralgapa1, Ralgapb, Ramp3, Ranbp3l, Rap1gap, Rapgef3, Rasl11b, Rb1, Rbbp9, Rcan3, Reep5, REN, Renbp, Rergl, Rgl1, Rgma, Rhcg, Rhoc, Rhpn1,
Ripor1, Ripor3, Rnf183, Rnf44, Robo2, Robo3, Rogdi, Rp1, Rps6ka3, Rragd, Rtl4, Rtn3, Rufy4, Rwdd2a, S100a11, S100g, Sack1b, Sack1g, Sall2, Sall3, Samd9l, Sap30, Sav1, Scamp2, Cd36,
Sccpdh, Scel, Scin, Scn4b, Scn7a, Scnn1a, Scnn1b, Scnn1g, Scube3, Sdr39u1, Sec14l1, Sec14l3, Sema3b, Sema3c, Sema3g, Sema4d, Sema5a, Sema7a, Septin8, Serinc3, Sesn2, Sestd1, Setd7, Sfrp1, Sfrp4,
Sfxn3, Sgcb, Spp1, Sgpp2, Sgsm2, Sh3bp4, Sh3gl2, Sh3kbp1, Sh3tc1, Sh3tc2, Shd, Shisa3, Shisa5, Shoc1, Shroom4, Sike1, Sim1, Sim2, Sipa1l3, Sirpa, Slain1, Slc12a1, Slc12a3, Slc13a3, Slc14a2,
Slc16a13, Slc16a9, Slc17a1, Slc17a3, Slc19a1, Slc19a3, Slc1a1, Slc1a5, Slc22a13, Slc22a17, Slc22a2, Slc22a4, Slc22a8, Slc23a2, Slc23a3, Slc25a12, Slc25a36, Slc25a4, Slc25a51, Slc26a4, Slc26a7, Slc27a1, Slc28a1, Slc29a3, Slc2a12,
Slc2a4, Slc34a1, Slc34a3, Slc35e3, Slc35f1, Slc35f2, Slc35f3, Slc39a10, Slc39a13, Slc3a1, Slc41a1, Slc43a2, Slc44a2, Slc44a4, Slc48a1, Slc4a1, Slc4a3, Slc4a4, Slc4a9, Slc51b, Slc5a1, Slc5a11, Slc5a8, Slc5a9, Slc67a1,
Slc67a2, Slc6a15, Slc6a17, Slc6a18, Slc6a19, Slc6a20b, Slc6a8, Slc7a13, Slc7a7, Slc7a8, Slc7a9, Slc8a1, Slc9a2, Slc9a4, Slc9d1, Slco3a1, Slco4a1, Slco4c1, Slit2, Slitrk6, Slu7, Smcp, Smim1, Smpdl3a, Sms,
Smtn, Smtnl2, Sncg, Snn, Snx1, Snx7, Snx9, Soat1, Sod3, Sorl1, Sostdc1, Sparcl1, Spata6, Spats2l, Spen, Spink1, Spink8, Spint1, Spire1, Spire2, Spmip3, Sptan1, Sptbn1, Sptbn5, Src,
Srcin1, Add1, Sri, Srpk1, Ssbp2, Ssx2ip, St14, St3gal2, St3gal6, St6galnac2, St8sia1, St8sia6, Stard8, Stk24, Stk32a, Stk32b, Stk39, Stox2, Stra6, Stx3, Stx7, Stxbp2, Sufu, Sult2b1, Sun3,
Sv2a, Svopl, Syne4, Syngr1, Synpo, Synpo2l, Syt14, Syt17, Sytl2, Tacc2, Tacstd2, Tanc1, Tanc2, Tbc1d1, Tbc1d10b, Tbc1d13, Tbc1d14, Tbc1d19, Tbc1d22b, Tbx10, Tbx2, Tcf15, Tchh, Tcn2, Tctn1,
Tctn2, Tctn3, Tdrd12, Tdrd5, Tecpr1, Tent5b, Tex9, Tfap2b, Tfcp2, Tfcp2l1, Thap4, Thbs1, Thoc5, Tia1, Tiam1, Timp2, Timp3, Tinag, Tldc2, Tln2, Tmbim4, Tmed6, Tmem106a, Tmem116, Tmem117,
Tmem139, Tmem150c, Tmem171, Tmem174, Tmem175, Tmem178, Tmem191, Tmem207, Tmem213, Tmem221, Tmem229a, Tmem238l, Tmem252, Tmem267, Tmem35a, Tmem38a, Tmem45b, Tmem50b, Tmem52b, Tmem61, Tmem72, Tmem87a, Tmigd1, Tmprss2, Tmtc1,
Tnfsf9, Tnn, Tom1l2, Tox3, TP53BP2, TP63, Tpd52, Tpk1, Tpm1, Tpm4, Tpmt, Tpp1, Tprn, Trabd2b, Trak2, Trdmt1, Trim16, Trim44, Trim47, Trim63, Trim7, Trps1, Trpv4, Trpv5, Tsc22d4,
Tshr, Tspan1, Tspan3, Tspan8, Ttc22, Ttc28, Ttc8, Tulp3, Uaca, Ubap2, Ubap2l, Ubxn2a, Ubxn2b, Ucp2, Ucp3, Ugt3a1, Ugt8a, Uhmk1, Umod, Uqcrc2, Ush1c, Usp20, Vamp2, Vamp3, Vangl1,
Vav3, Vcpkmt, Vdac1, Vdr, Vegfb, Veph1, Vezf1, Vil1, Vill, Vipas39, Vps8, Vwa8, Wdr1, Wdr47, Wdr72, Wfdc2, Whrn, Wipi1, Wls, Wnk1, Wnk4, Wnt10a, Wscd2, Wwc2, Wwtr1,
Xxylt1, Ybx1, Ybx2, Zbtb4, Zbtb47, Zc2hc1a, Zc3h7b, Zdhhc1, Zfp185, Zfp462, Zfp503, Zfp618, Zfp641, Zfp697, Zfp704, Zfp827, Zmiz1, Zmynd10, Zmynd15, ZNF251, ZNF362, Zpbp, Zpld1

Down-regulated or lower (35):
Urad, Klkb1, Qsox1, F10, Cfi, Mttp, Ca5a, Lipc, Gnmt, Ndrg2, Gpt, Proz, Cdo1, Gdf2, Itih1, Igf1, Ambp, Trh, Slc29a1, F7, Mgst1, Hpd, Dnase2b, Adipor2, Clu,
Pgrmc1, Asgr2, Rmdn2, Plg, Colec10, Azgp1, Elovl2, Ftcd, Serpinc1, Creg1

Gene set: GSE157594 3 V 2 NICOTINAMIDE MOUSE
Study: GSE157594
